Organism: Homo sapiens
Source: CM4AI KOLF21J CRISPRi Gene Perturbation Atlas, Harmonizome

Up-regulated genes (220):
TRIM15, TMPRSS6, C16orf78, MYO10, PHYHIPL, OR3A1, SHC4, CCL22, HNF4A, CFAP45, TREML1, RASGRP4, XPNPEP2, F2RL2, NFKB1, YBEY, CRYBB3, PRMT2, CDCA7L, TCAF2, WFDC10A, PUS7, GRAP2, PLCD4, ZNRF2,
OVOL3, DNAJC22, TPH1, SLC17A6, KL, ZAR1, ADGB, OSTN, BTNL3, HTR4, POU3F2, TRHR, NMBR, MBD3L3, GIP, EDAR, ZNF3, SPATA31C2, ANKRD62, BNIP5, C2CD4D, SPATA3, TYMS, INSL6, HTR3C,
MT3, OR9Q1, LRRC74B, A1CF, NUB1, OR4D2, NLRP9, AIMP1, TUBB6, GCOM1, ROCK1, TM6SF1, OOSP1, PLCZ1, KCNA5, LRRC72, CCR7, FDXACB1, NYX, CMPK2, ZNF83, SLC38A8, LRAT, CHI3L2, B4GALNT2,
LDHC, SLC35G6, MYPN, ASCL3, APBA1, KCNJ15, CHRDL2, TDRD6, KLF2, IL22RA1, ACTA2, CCNA1, HM13, FBXO47, VTN, RGS11, PABPC1L2A, ZPLD1, H2BC3, HPR, ANGPTL5, FRMPD1, MYBPC3, CDSN, NETO2,
MLC1, SBSN, PTX3, ROPN1, ZNF177, AMIGO3, TCAP, STPG3, CRYGC, GABRB2, ITPRID1, NTF4, SELE, BHMT, TTLL2, ALX4, FRK, TDRD10, CNOT2, PTPRU, CYP2C19, TMEM40, RBM24, OCLN, IL33,
PIK3C2G, OSGIN1, ADGRF5, MYO16, PVALEF, GJA10, FAM90A26, PPRC1, CHRM4, ANKRD34B, MCHR2, C9orf57, RAMP1, POU3F4, MR1, OXT, ITGBL1, OSGEPL1, TMIGD1, MFAP5, PIWIL1, DPEP2NB, GPT, LY86, TDRD9,
IFIT1B, OR51M1, CACNB2, SYT15, VIT, FAM120B, SCRT2, KLK7, ADAD2, NPFF, NOTCH4, HAPLN2, SHOC2, SLC10A6, TSGA10IP, TTC28, MIER1, DLX4, PNPLA1, CFP, PPBP, ITGAL, PDE1B, SPINK1, GRIA4,
ASCC1, RETNLB, SPMIP9, TRAF3IP3, CCR3, PTP4A1, HDAC8, SSBP2, TMIE, FNDC9, NIBAN3, GOLGA8R, CUEDC2, DIAPH2, CELF2, CHLSN, FMO1, COL7A1, CARD9, CYP2C18, GRIP2, TPRX1, H4C15, LMOD3, PTPN22,
ARHGAP32, PSG9, FANCD2OS, SEC14L3, TBC1D3B, SGCD, ASB15, ZP2, DUSP26, ZNF610, TBCEL, TEX2, AZGP1, DMTN, RORA, NHLRC4, GJD4, SLC6A2, GNRH2, ARHGAP29

Silenced gene: MRTFB
